Silenced gene: NCOA2
Species: Homo sapiens
Database: CM4AI KOLF21J CRISPRi Gene Perturbation Atlas, Harmonizome

Up-regulated genes (250):
ACTL10, ADAMDEC1, ADGB, ADGRD1, ADRB2, ANAPC16, ANKRD20A1, AOC1, APEX1, APOL4, ARID3A, ARSH, ASAH2, ASCL3, ASGR2, ATP12A, B4GALNT2, BARX2, BCO1, BFSP2, BIN3, BRD2, C10orf105, C10orf90, C1orf162,
C2CD4A, C3orf85, CACNA1S, CALR3, CAPN11, CAPN14, CCDC30, CCDC42, CCNC, CCR6, CCT5, CD300A, CD300LF, CEMIP2, CFAP45, CHCHD4, CHRM4, CIMIP2B, CIROZ, CNTNAP5, CORIN, CPN1, CST7, CTSK, CXCL1,
CYP2B6, CYP4A22, DAO, DDX46, DENND2B, DHRS9, DLX3, DNAH6, DNAJC5G, DRC5, DSG1, EBF2, EBLN1, EDN1, EFNA3, EOLA2, EPCIP, EPHX4, ERMN, ETV3L, EYA2, FAM161B, FBXL8, FCN3, FGF21,
FIBIN, FITM1, FOXD4L5, FPR1, GALNT11, GALP, GATA6, GDF9, GFOD1, GLIPR1L2, GPAT3, GPR20, GPR50, GSTT2, H1-10, H2BK1, H3C13, HAO2, HHATL, HSPA6, HTR3B, IL12A, IL1A, IL27, IL7R,
IL9R, IRX4, IVNS1ABP, JSRP1, KAZALD1, KCNE4, KCNH1, KMO, KPNA2, KRT40, KRT86, KRTAP5-11, LAMB3, LAMC3, LITAFD, LORICRIN, LTC4S, LY86, MAGEB1, MAGEB3, MAPK11, MARCHF2, MIA, MID2, MNX1,
MPP4, MRPL21, MRPL27, MTX2, MUC22, MUCL3, MYO1C, MYOT, NAA15, NAALADL1, NAT16, NCKAP1L, NDRG1, NDST4, NDUFA6, NIBAN3, NKAP, NLRP3, NLRP5, NMU, NOP10, NPFFR1, NPPA, NT5DC4, NXPE1,
OASL, OPRL1, OR14J1, OR2AG1, OR4D9, OR51M1, OR52P1, OR5A1, P2RY2, PATE2, PCCB, PCDHB12, PCDHB9, PCDHGA2, PCDHGB4, PDE4DIP, PDZRN4, PEPD, PRKCH, PRLHR, PRP4K, PRSS21, PRTN3, PSMD1, PTH1R,
PTPRF, RAD51AP2, RANBP10, RASA4, REC114, REG1A, RGS16, RGS8, RIMBP2, ROPN1L, RPGRIP1, RPL10A, RPL39L, RPS7, RSPRY1, RTCA, RTF2, RUNDC3A, S100A2, S100G, SAMM50, SBSN, SCGB1D2, SELENOH, SERPINA9,
SETSIP, SH3GLB1, SH3TC1, SIGLEC15, SIGLEC7, SIM2, SLC25A41, SLC35B1, SLC36A2, SLC49A4, SLX1B, SMIM36, SMIM45, SMIM5, SMPD3, SMUG1, SOWAHB, SP7, SPATA31A6, SPECC1, SPG11, SPINK9, SPSB1, SRD5A2, STX11,
STX1B, SUCLG1, SYT16, TDRD10, TECR, TEKTIP1, TEX53, TICAM1, TIGIT, TMC8, TMEM82, TMIGD1, TOMM5, TP53AIP1, TRAFD1, TSPAN32, UBE2V1, UNC45B, USH1G, UTS2B, VWA3A, WDR62, ZC3H3, ZDBF2, ZNF446
